# CRCGN017_MCF10A.WT.HP_24H:P16

Organism: Homo sapiens
Source: Harmonizome dataset Carcinogenome Chemical Perturbation Carcinogenicity Signatures
Set type: small molecule perturbation
Association: gene-small molecule perturbation associations by differential expression of gene following small molecule perturbation
Measurement: gene expression by L1000 assay

ifosfamide 101.19 um perturbation at 24 h in MCF10A.WT.HP (Carcinogenome)

Increased expression (82):
WFS1, POLR1D, ANO10, MPC2, NOTCH1, SLC25A13, CEBPD, GSTZ1, ABCB6, LOC122526780, S100A14, ST6GALNAC2, TIMM22, RASL11B, CLCNKB, STARD5, PRR15L, SUGCT, PSMC5, RAPGEFL1, TNFAIP8L2-SCNM1, EFNA1, EFNA4, ZXDC, SCTR,
COL11A1, STK16, RALA, COL17A1, ABCA12, NCOA3, SEMA3F, AREL1, HTD2, WDR73, SLC38A12, PMVK, TMEM265, CPSF7, CHD8, NOP14, STK38, CIAO3, TGDS, ATP6V0A4, DHCR24, ADGRG1, LYPD3, CRABP1, MARCO,
CELSR2, EMP2, GRHPR, BCAP31, TMEM51, PRKRIP1, TRAPPC6A, WNT4, SPI1, DKK3, GHR, ANXA8L1, HLA-DMB, HGFAC, AGRN, BACH2, CD2AP, TEAD3, MISP, AAMP, COL7A1, FTSJ3, FUT1, PSMD4, DLK2,
ATP6V1B1, MUC1, PFKM, SLC4A2, MTMR4, CCDC51, FBXW7

Decreased expression (72):
- NPDC1 (neural proliferation, differentiation and control 1)
- LYPLA1 (lysophospholipase 1)
- FABP5 (fatty acid binding protein 5)
- MRPL12 (mitochondrial ribosomal protein L12)
- PPP2R3C (protein phosphatase 2 regulatory subunit B''gamma)
- CDC20 (cell division cycle 20)
- FAIM (Fas apoptotic inhibitory molecule)
- NSMAF (neutral sphingomyelinase activation associated factor)
- GALE (UDP-galactose-4-epimerase)
- PSMG1 (proteasome assembly chaperone 1)
- RPS5 (ribosomal protein S5)
- XPNPEP1 (X-prolyl aminopeptidase 1)
- SLC35G2 (solute carrier family 35 member G2)
- EZH2 (enhancer of zeste 2 polycomb repressive complex 2 subunit)
- THAP11 (THAP domain containing 11)
- GTF2E2 (general transcription factor IIE subunit 2)
- SLC35A3 (solute carrier family 35 member A3)
- PRKDC (protein kinase, DNA-activated, catalytic subunit)
- SOCS6 (suppressor of cytokine signaling 6)
- KIFBP (kinesin family binding protein)
- TARBP1 (tRNA guanosine 2 -O-methyltransferase TARBP1)
- PJA2 (praja ring finger ubiquitin ligase 2)
- NBAS (NBAS subunit of NRZ tethering complex)
- MRPL15 (mitochondrial ribosomal protein L15)
- MLEC (malectin)
- RRAGA (Ras related GTP binding A)
- NUP88 (nucleoporin 88)
- TOMM34 (translocase of outer mitochondrial membrane 34)
- CD40LG (CD40 ligand)
- CEP170 (centrosomal protein 170)
- STX1A (syntaxin 1A)
- LYPLA1-TCEA1 (LYPLA1-TCEA1 readthrough)
- TTC19 (tetratricopeptide repeat domain 19)
- FBXO7 (F-box protein 7)
- LRFN4 (leucine rich repeat and fibronectin type III domain containing 4)
- ATMIN (ATM interactor)
- PCBP1 (poly(rC) binding protein 1)
- PRKACB (protein kinase cAMP-activated catalytic subunit beta)
- ALDH1A3 (aldehyde dehydrogenase 1 family member A3)
- PTER (phosphotriesterase related)
- APPL2 (adaptor protein, phosphotyrosine interacting with PH domain and leucine zipper 2)
- ATP6V1G1 (ATPase H+ transporting V1 subunit G1)
- STAM (signal transducing adaptor molecule)
- SNX7 (sorting nexin 7)
- TNFAIP3 (TNF alpha induced protein 3)
- ERO1A (endoplasmic reticulum oxidoreductase 1 alpha)
- IBTK (inhibitor of Bruton tyrosine kinase)
- RDX (radixin)
- GFPT1 (glutamine--fructose-6-phosphate transaminase 1)
- SRPX (sushi repeat containing protein X-linked)
- RSU1 (Ras suppressor protein 1)
- CASC3 (CASC3 exon junction complex subunit)
- HACD1 (3-hydroxyacyl-CoA dehydratase 1)
- USP14 (ubiquitin specific peptidase 14)
- TMEM185B (transmembrane protein 185B)
- NPLOC4 (NPL4 homolog, ubiquitin recognition factor)
- PIP4K2A (phosphatidylinositol-5-phosphate 4-kinase type 2 alpha)
- GSK3B (glycogen synthase kinase 3 beta)
- VANGL1 (VANGL planar cell polarity protein 1)
- GNB1 (G protein subunit beta 1)
- PPID (peptidylprolyl isomerase D)
- RPP25 (ribonuclease P/MRP subunit p25)
- ABL1 (ABL proto-oncogene 1, non-receptor tyrosine kinase)
- ZNF106 (zinc finger protein 106)
- CTR9 (CTR9 component of Paf1/RNA polymerase II complex)
- SELENOF (selenoprotein F)
- HLTF (helicase like transcription factor)
- BCL7B (BAF chromatin remodeling complex subunit BCL7B)
- PLS1 (plastin 1)
- MCM3 (minichromosome maintenance complex component 3)
- HLA-C (major histocompatibility complex, class I, C)
- KCTD12 (potassium channel tetramerization domain containing 12)
